Gene set: Genistein-20 mg/kg in Corn Oil-Rat-Liver-3d
Species: Rattus norvegicus
Database: Enrichr library DrugMatrix
Set type: genes differentially expressed in rat or human cells and tissues after a compound
Resource: https://ntp.niehs.nih.gov/drugmatrix/

Up-regulated or higher (329):
Smim14, Itih3, Selenop, Rdh10, Plau, Atp5f1a, Hsd3b7, Pdia3, Rbis, Tmt1a, Ndufa5, Nme2, Pxmp2, Me1, Psma1, Mrpl16, Erp29, Mrpl41, Calm3, Eif2s1, Gclc, Msrb1, A2m, Auh, Slc22a1,
Dcxr, Cth, Tuba1b, Pebp1, Acadvl, Tspan31, Mrps16, Rps10, Ldhal1, Selenof, Psmc2, Cib1, Osgin1, Cyp2c11, Fkbp11, Insig2, Aadac, Haao, Timm13, Sec11c, Ddx27, Psme2, Hikeshi, Slc16a1, Pyroxd2,
Csrp1, Cops6, Pacc1, Pah, Serpina3c, Echdc2, Adora1, Fbxw5, Spp2, Baat, Hadhb, Hmgb1, Cmbl, Ywhah, Ndufb5, Mrpl53, Mal2, Mtx2, Slc10a1, Akr7a3, Kynu, Park7, Ndufs2, Dio1, Slc22a7,
Tmub1, Chordc1, Mrps33, Acp2, Psma6, Mif, Timm21, Diaph1, Mrpl15, Asic3, Hadh, Prdx4, Aldh3a2, Adss2, Map2k5, Rbp1, Scp2, Hnrnpk, Psma5, Alad, Bckdhb, Rbm8a, Rps11, Abcb11, Rpl6,
Cyp3a23-3a1, Vps29, Atp5mc1, Mrps25, Adtrp, Rpl35a, Lamtor4, Ugdh, Pfkfb1, Wfdc2, Rida, Cyp2c22, Dhrs1, Txn1, Cox7b, Pnp, Cyp4f6, Cyp1a2, Creld2, Xpo1, Atp5f1c, Apoa1, Slc25a20, Cd302, Decr1,
Gadd45gip1, Sult1e1, Usp14, Grpel1, Ccdc126, Sult1a1, Hprt1, Acads, Ttn, Atp6v1f, Cpq, Acaa2, Adhfe1, Ppa1, Ubqln1, Cox7a2l, Gstt3, Cd14, Akr1d1, Fabp1, Tbca, Rpl23, Rps6, Bex3, Hmgn1,
Atp6v1c1, Mrps11, Crym, Nrep, Fmo1, Ddx1, Hypk, Vrk3, Uqcrh, Sod1, Slc66a2, Psmc4, Yipf1, Txndc15, Ndfip1, Mpc1, Lamtor2, Ubl4a, Akr1a1, Psmb3, Nipsnap1, Ugp2, Lypla1, Tmem176a, Asgr2,
Fasn, Acsl3, Prdx1, Bsg, Cyp2a2, Pmvk, Psma2, Vdac2, Cyp3a18, Cstb, Cbs, Shmt2, Mgmt, LOC302085, Slc25a33, Gsta2, Guk1, Gys2, Psmd13, Rab11a, Rpl32, Akr1c3, Rab29, Ninj1, Ssr2,
Fahd2a, Khk, Dnmt1, Use1, Vdac3, Fabp7, Babam2, Proc, RGD1309362, Tmem150a, Mdh2, Psmc1, Got2, Mlycd, Pfdn1, Timm8a1, Hmg20b, Mogs, Cyb5a, Sod2, Tram1, Trir, Gk, Nae1, Itih4,
Churc1, Nr1h3, Pold4, Ivd, Tmem205, Stau1, C17h6orf62-ps1, Aifm1, Atp5mc3, Sdf2l1, Srsf11, Hspe1, HSD3B, Cops9, Prph, Cela1, Canx, Tmed2, Serp1, Orm1, Atp5pb, Ces1c, Rps8, Sdhb, Acat1,
Ndufv2, Gstm1, Osbpl9, Chpt1, Gc, Isca2, Rps20, Adi1, Cmpk1, Tmem97, Acadl, Acox1, Ces1e, Gamt, Trappc6a, Cdh17, Cpt1a, Pmpca, Mgst1, Fcna, Txnip, Pemt, St3gal6, Rpsa, Ddc,
Tubb4b, Cdo1, Chmp5, Rdh16, Scarb1, Dnaja2, Sdf4, Pbld1, Mbl1, Tprg1l, Micos10, Rdh11, Aadat, Gnmt, Nedd8, Lcat, Ephx1, Ran, Ndufa10l1, Gdi2, Uqcrc2, Ndufaf8, Psmb7, Tmem256, Mrpl32,
Tmem14c, Gclm, Notch2, Hsd17b10, Hp, Bola1, Pdia5, Prkd3, Ldha, Serpina3n, Gsr, Nnt, Mpst, Timm23, Trap1, Cxcl9, Tsku, Cycs, Bkgd, Vtn, Mrpl17, Tst, Glyatl2, Pgrmc1, Acadm,
Rpl10, Tm9sf1, Tacr1, Cfi

Down-regulated or lower (271):
Cul3, Adora3, Fbp1, Pcsk7, Icam2, Lrp6, Rdh7, Vps51, Rps3a, Slc40a1, Mtdh, Ahcy, Rnf103, Urah, Ehhadh, Hnrnpm, Hacl1, Ca3, Fth1, Comt, Hao2, Chst10, Sat2, Acsl1, Cops4,
Immt, Hspa5, Ctsl, Trib1, Cp, Sert1, Sc5d, Nlgn2, Ddx24, Cpne3, Gsta3, Smpd1, Nsdhl, Nedd4, Pdlim5, Chac1, Wbp1l, Apoa5, Gnpnat1, Nfib, Hspa8, Rps17, CES5, Mrpl30, Atp5mc2,
Kmo, Serping1, Sar1b, Slc38a2, Polg2, Sds, C3, Msl2, Cyp2e1, Sypl1, Ebp, Nf1, Egfr, Nudt4, Jade1, As3mt, Selenbp1, Stat3, Bach1, Plk2, Rpl12, Cideb, Rrbp1, Id2, SULT1C1,
Faap24, Adipor2, Copz1, Sec11a, Klf9, Mtarc1, Creg1, Hsd17b2, Sgta, Fetub, Ube2b, Glod5, Ccdc80, Tars1, Arf5, Rnase4, Coq7, Slc25a30, Ang, Jun, Pitpnb, Rarres2, Rbm48, Il33, Secisbp2l,
Cavin3, Ybx1, Cdc50a, Zfp36, Tob2, Mgat3, Clu, Abcc2, Sars1, Smad5, Ndufs7, Alb, Enpep, Apoa2, Mfsd2a, Hsd17b6, Pabir1, Mag, Cxcl1, Ndufb11, Cdc42, Scn4a, Zeb1, Cxcl12, Ibsp,
Irf2bpl, Fah, Avpr1a, Dlc1, Acly, Pts, Alcam, Ddhd1, Qki, Eef2, Hrg, Dnajc3, Glul, Pgap6, Nr1h4, Cpb2, Pigr, Papss2, Plaat3, Onecut1, Plpp3, Cd63, Crat, Akap4, Arhgef3,
Pgap2, Unc93b1, Eci3, Aspg, Dapk1, Magt1, Stac3, Thada, Med1, Ntmt1, Tmed9, Sft2d2, Btg2, Zbtb7a, RGD1565157, Kcna2, Klf6, Serpina10, Mmp2, Palm2akap2, Nupr1, Jpt2, Banf1, Vegfa, Gadd45a,
Anp32a, Fmo5, Bag3, Ppp1r3c, Dgat2, Hmga2, Mrps5, Apoc1, Cyp2c6, P4hb, Pklr, Arhgef7, Fos, Ndufb10, Gbe1, LOC685548, Atf3, Zfp513, Adh1c, Pon1, Sptbn1, Tpcn1, Ier2, Rpl29, Npc2,
Prodh2, Gda, C1qb, Crb3, Zfhx4, Sult2a1, Phb2, F5, Slc38a4, Nr0b2, Stt3b, Ddx6, Galnt2, Cnot8, Atp2b1, C4bpb, Mtarc2, Cyp51, Tcp1, G6pc1, Ppp3ca, Slc25a25, Gdf15, Apoe, Eif3a,
Slc25a45, Otc, Fndc3b, Pdk4, Csde1, RGD1561181, Apcs, Zfp36l1, Slc22a18, RGD1565889, Nsmaf, Hal, Srrm2, Pck1, Klkb1, Lamp2, Tat, Pecr, Abi1, C1qc, C1qa, Junb, Retsat, Inhbe, Acsl4,
Capn15, Mst1, C9, Srd5a1, Tmed7, Pgam1, Akr1c14, Clp1, Cpd, Lman1, Popdc2, Cxxc5, Helz2, Herpud1, Psmd2, Prlr, Unc5a, Dpys, Thnsl2, Srrm1, Cdip1
